Organism: Homo sapiens
Source: Enrichr library LINCS L1000 Chem Pert
Set type: genes differentially expressed after treatment with a drug or compound
Resource: https://clue.io/

Up-regulated or higher (52):
- AASS (aminoadipate-semialdehyde synthase)
- ABCA4 (ATP binding cassette subfamily A member 4)
- ADCY2 (adenylate cyclase 2)
- ADH5 (alcohol dehydrogenase 5 (class III), chi polypeptide)
- ALDOB (aldolase, fructose-bisphosphate B)
- AMZ2 (archaelysin family metallopeptidase 2)
- AP2S1 (adaptor related protein complex 2 subunit sigma 1)
- APOC4 (apolipoprotein C4)
- ARIH1 (ariadne RBR E3 ubiquitin protein ligase 1)
- ASRGL1 (asparaginase and isoaspartyl peptidase 1)
- ATP6V1E1 (ATPase H+ transporting V1 subunit E1)
- CACNA1F (calcium voltage-gated channel subunit alpha1 F)
- CCL25 (C-C motif chemokine ligand 25)
- CCR3 (C-C motif chemokine receptor 3)
- CDHR1 (cadherin related family member 1)
- CEP97 (centrosomal protein 97)
- CIB2 (calcium and integrin binding family member 2)
- CYP51A1 (cytochrome P450 family 51 subfamily A member 1)
- DICER1 (dicer 1, ribonuclease III)
- DTL (denticleless E3 ubiquitin protein ligase adapter)
- EPOR (erythropoietin receptor)
- ERG (ETS transcription factor ERG)
- ERLIN1 (ER lipid raft associated 1)
- FABP5 (fatty acid binding protein 5)
- FAM135A (family with sequence similarity 135 member A)
- FLJ42627 (uncharacterized LOC645644)
- GBE1 (1,4-alpha-glucan branching enzyme 1)
- HACD3 (3-hydroxyacyl-CoA dehydratase 3)
- HSP90B1 (heat shock protein 90 beta family member 1)
- HSPH1 (heat shock protein family H (Hsp110) member 1)
- IGHM (immunoglobulin heavy constant mu)
- IL13RA1 (interleukin 13 receptor subunit alpha 1)
- KIF5C (kinesin family member 5C)
- MAPRE3 (microtubule associated protein RP/EB family member 3)
- MELK (maternal embryonic leucine zipper kinase)
- MPC2 (mitochondrial pyruvate carrier 2)
- NPEPL1 (aminopeptidase like 1)
- PHGDH (phosphoglycerate dehydrogenase)
- PIP4K2C (phosphatidylinositol-5-phosphate 4-kinase type 2 gamma)
- PKP3 (plakophilin 3)
- PLCE1 (phospholipase C epsilon 1)
- PLXNA1 (plexin A1)
- POLG2 (DNA polymerase gamma 2, accessory subunit)
- PRX (periaxin)
- PTK2B (protein tyrosine kinase 2 beta)
- RAB15 (RAB15, member RAS oncogene family)
- SIKE1 (suppressor of IKBKE 1)
- SLC14A2 (solute carrier family 14 member 2)
- SSTR3 (somatostatin receptor 3)
- STIMATE (STIM activating enhancer)
- UBE2C (ubiquitin conjugating enzyme E2 C)
- ZNF586 (zinc finger protein 586)

Down-regulated or lower (49):
ABCC8, ACAA2, ACSBG1, ALG6, ANO10, API5, ARHGAP25, ARID5B, ATF1, BAHCC1, BHLHE40, BLMH, BRD3OS, CARMIL1, CCNB1, CD24, CDK16, CEP170, COPZ1, COX7A2, DDX3X, DLEC1, DNPH1, DTNA, FBXO21,
GZMK, H2BC8, HAVCR1, HFE, HNRNPH3, HUS1, IL1R1, IL21R, KIAA0509, MAPKAPK2, NPAS2, NPR2, NRCAM, NRTN, NUS1P3, OGDH, PPP2R5D, RECK, TAF6, TEX41, ZSCAN12, ZSCAN16, ZYX, ZZEF1

Gene list: CPC004 PC3 6H-brazilin-10.0
